Gene list: estradiol-4432
Species: Homo sapiens
Database: Harmonizome dataset CMAP Signatures of Differentially Expressed Genes for Small Molecules
Set type: small molecule perturbation
Association: gene-small molecule associations by differential expression of gene following small molecule perturbation
Measurement: gene expression by microarray

Increased expression (99):
- ULBP1 (UL16 binding protein 1)
- CCZ1 (CCZ1 vacuolar protein trafficking and biogenesis associated)
- HSPG2 (heparan sulfate proteoglycan 2)
- OLIG2 (oligodendrocyte transcription factor 2)
- MCF2L (MCF.2 cell line derived transforming sequence like)
- CRYBG2 (crystallin beta-gamma domain containing 2)
- CDHR2 (cadherin related family member 2)
- PDE6B (phosphodiesterase 6B)
- RABEP2 (rabaptin, RAB GTPase binding effector protein 2)
- CCDC57 (coiled-coil domain containing 57)
- ETS1 (ETS proto-oncogene 1, transcription factor)
- DOK1 (docking protein 1)
- KIR2DL5A (killer cell immunoglobulin like receptor, two Ig domains and long cytoplasmic tail 5A)
- OPRPN (opiorphin prepropeptide)
- ALDOB (aldolase, fructose-bisphosphate B)
- HNF4A (hepatocyte nuclear factor 4 alpha)
- NMRK2 (nicotinamide riboside kinase 2)
- TAPBPL (TAP binding protein like)
- CCL20 (C-C motif chemokine ligand 20)
- ITGB1BP2 (integrin subunit beta 1 binding protein 2)
- SOCS7 (suppressor of cytokine signaling 7)
- LIPE (lipase E, hormone sensitive type)
- ABCA7 (ATP binding cassette subfamily A member 7)
- NEU3 (neuraminidase 3)
- SEMA7A (semaphorin 7A (JohnMiltonHagen blood group))
- DGCR6L (DiGeorge syndrome critical region gene 6 like)
- CHRNA2 (cholinergic receptor nicotinic alpha 2 subunit)
- CLTA (clathrin light chain A)
- MGAT3 (beta-1,4-mannosyl-glycoprotein 4-beta-N-acetylglucosaminyltransferase)
- TM4SF4 (transmembrane 4 L six family member 4)
- CAMK4 (calcium/calmodulin dependent protein kinase IV)
- CHRNB2 (cholinergic receptor nicotinic beta 2 subunit)
- SNAPC4 (small nuclear RNA activating complex polypeptide 4)
- RAB33A (RAB33A, member RAS oncogene family)
- FKRP (fukutin related protein)
- LDB2 (LIM domain binding 2)
- CALCA (calcitonin related polypeptide alpha)
- CILP (cartilage intermediate layer protein)
- NCR2 (natural cytotoxicity triggering receptor 2)
- CORO2B (coronin 2B)
- PCSK6 (proprotein convertase subtilisin/kexin type 6)
- PRIM2 (DNA primase subunit 2)
- RGCC (regulator of cell cycle)
- ARTN (artemin)
- SLC25A21 (solute carrier family 25 member 21)
- TGM4 (transglutaminase 4)
- FLOT1 (flotillin 1)
- ADRA1D (adrenoceptor alpha 1D)
- DNAI4 (dynein axonemal intermediate chain 4)
- PDE7B (phosphodiesterase 7B)
- GMPR (guanosine monophosphate reductase)
- VPS45 (vacuolar protein sorting 45 homolog)
- NDUFAF5 (NADH:ubiquinone oxidoreductase complex assembly factor 5)
- NCF4 (neutrophil cytosolic factor 4)
- ZSCAN18 (zinc finger and SCAN domain containing 18)
- SLC49A3 (solute carrier family 49 member 3)
- CCL27 (C-C motif chemokine ligand 27)
- PDE4DIP (phosphodiesterase 4D interacting protein)
- HFE (homeostatic iron regulator)
- E2F5 (E2F transcription factor 5)
- ZMIZ2 (zinc finger MIZ-type containing 2)
- ATN1 (atrophin 1)
- SULT1B1 (sulfotransferase family 1B member 1)
- ENPP2 (ectonucleotide pyrophosphatase/phosphodiesterase 2)
- PGGHG (protein-glucosylgalactosylhydroxylysine glucosidase)
- ZNF334 (zinc finger protein 334)
- NPVF (neuropeptide VF precursor)
- MYH2 (myosin heavy chain 2)
- NF1 (neurofibromin 1)
- KIF25 (kinesin family member 25)
- N4BP2L1 (NEDD4 binding protein 2 like 1)
- PCDHB3 (protocadherin beta 3)
- FRMD8 (FERM domain containing 8)
- MAP2K7 (mitogen-activated protein kinase kinase 7)
- NTF3 (neurotrophin 3)
- NDUFB7 (NADH:ubiquinone oxidoreductase subunit B7)
- PMCHL1 (pro-melanin concentrating hormone like 1 (pseudogene))
- VIPR2 (vasoactive intestinal peptide receptor 2)
- TNS1 (tensin 1)
- DEPP1 (DEPP autophagy regulator 1)
- RNASEL (ribonuclease L)
- GUCY1B2 (guanylate cyclase 1 soluble subunit beta 2 (pseudogene))
- CLEC3B (C-type lectin domain family 3 member B)
- ATG10 (autophagy related 10)
- RIMS1 (regulating synaptic membrane exocytosis 1)
- DUSP13B (dual specificity phosphatase 13B)
- CIC (capicua transcriptional repressor)
- TPP1 (tripeptidyl peptidase 1)
- CDC14B (cell division cycle 14B)
- DICER1 (dicer 1, ribonuclease III)
- ESR1 (estrogen receptor 1)
- RUNDC3A (RUN domain containing 3A)
- ENOX2 (ecto-NOX disulfide-thiol exchanger 2)
- CYP17A1 (cytochrome P450 family 17 subfamily A member 1)
- MEF2D (myocyte enhancer factor 2D)
- PCDHGA10 (protocadherin gamma subfamily A, 10)
- COL3A1 (collagen type III alpha 1 chain)
- MYF5 (myogenic factor 5)
- TK2 (thymidine kinase 2)

Decreased expression (97):
- A1CF (APOBEC1 complementation factor)
- ACSL5 (acyl-CoA synthetase long chain family member 5)
- ADAM23 (ADAM metallopeptidase domain 23)
- AFF4 (ALF transcription elongation factor 4)
- AGMAT (agmatinase (putative))
- ALPK1 (alpha kinase 1)
- ANKH (ANKH inorganic pyrophosphate transport regulator)
- ANKRD36 (ankyrin repeat domain 36)
- ARHGAP10 (Rho GTPase activating protein 10)
- ARMC6 (armadillo repeat containing 6)
- ATAD5 (ATPase family AAA domain containing 5)
- BMPR1B (bone morphogenetic protein receptor type 1B)
- C8orf44 (chromosome 8 putative open reading frame 44)
- CCNO (cyclin O)
- CD82 (CD82 molecule)
- CDH7 (cadherin 7)
- CDK6 (cyclin dependent kinase 6)
- CDKN1A (cyclin dependent kinase inhibitor 1A)
- CINP (cyclin dependent kinase 2 interacting protein)
- CIRSR (corepressor of RBPJ and splicing regulator)
- CLUHP3 (CLUH pseudogene 3)
- COL9A3 (collagen type IX alpha 3 chain)
- CORT (cortistatin)
- DBF4B (DBF4B-CDC7 kinase regulatory subunit)
- DDX6 (DEAD-box helicase 6)
- EDIL3 (EGF like and discoidin domains 3)
- EFEMP2 (EGF-like fibulin extracellular matrix protein 2)
- EHD3 (EH domain containing 3)
- EIF2S3 (eukaryotic translation initiation factor 2 subunit gamma)
- EML4 (EMAP like 4)
- ERCC5 (ERCC excision repair 5, endonuclease)
- FSTL3 (follistatin like 3)
- GLB1L2 (galactosidase beta 1 like 2)
- GLCE (glucuronic acid epimerase)
- GREB1L (GREB1 like retinoic acid receptor coactivator)
- GTF2H2B (general transcription factor IIH subunit 2B (pseudogene))
- H1-3 (H1.3 linker histone, cluster member)
- H2AC15 (H2A clustered histone 15)
- H2BC10 (H2B clustered histone 10)
- H2BC11 (H2B clustered histone 11)
- H4C3 (H4 clustered histone 3)
- H4C4 (H4 clustered histone 4)
- HDAC7 (histone deacetylase 7)
- HROB (homologous recombination factor with OB-fold)
- HSPA1L (heat shock protein family A (Hsp70) member 1 like)
- IFI6 (interferon alpha inducible protein 6)
- IFIT2 (interferon induced protein with tetratricopeptide repeats 2)
- IFNA14 (interferon alpha 14)
- IFT54 (intraflagellar transport 54)
- IL7 (interleukin 7)
- INO80D (INO80 complex subunit D)
- KLHL28 (kelch like family member 28)
- KLHL29 (kelch like family member 29)
- KLRG1 (killer cell lectin like receptor G1)
- LEFTY1 (left-right determination factor 1)
- LIME1 (Lck interacting transmembrane adaptor 1)
- MACF1 (microtubule actin crosslinking factor 1)
- MEIS1 (Meis homeobox 1)
- MNX1 (motor neuron and pancreas homeobox 1)
- MTA2 (metastasis associated 1 family member 2)
- MTCP1 (mature T cell proliferation 1)
- MUM1
- NPFFR1 (neuropeptide FF receptor 1)
- NUS1P3 (NUS1 pseudogene 3)
- PARP6 (poly(ADP-ribose) polymerase family member 6)
- PER3 (period circadian regulator 3)
- PHEX (phosphate regulating endopeptidase X-linked)
- PHF14 (PHD finger protein 14)
- PIK3R2 (phosphoinositide-3-kinase regulatory subunit 2)
- PRB3 (proline rich protein BstNI subfamily 3)
- PTPRH (protein tyrosine phosphatase receptor type H)
- RAC3 (Rac family small GTPase 3)
- RNF122 (ring finger protein 122)
- RNF125 (ring finger protein 125)
- SCGB2A2 (secretoglobin family 2A member 2)
- SERPINB3 (serpin family B member 3)
- SLC35F6 (solute carrier family 35 member F6)
- SLC66A1 (solute carrier family 66 member 1)
- SLC68A1 (solute carrier family 68 member 1)
- SLC9A7 (solute carrier family 9 member A7)
- SNRPN (small nuclear ribonucleoprotein polypeptide N)
- SOSTDC1 (sclerostin domain containing 1)
- STARD13 (StAR related lipid transfer domain containing 13)
- SUZ12P1 (SUZ12 pseudogene 1)
- TNFSF12 (TNF superfamily member 12)
- TUT1 (terminal uridylyl transferase 1, U6 snRNA-specific)
- VASH2 (vasohibin 2)
- VAV1 (vav guanine nucleotide exchange factor 1)
- VN1R1 (vomeronasal 1 receptor 1)
- WDR33 (WD repeat domain 33)
- WNT16 (Wnt family member 16)
- ZNF32 (zinc finger protein 32)
- ZNF34 (zinc finger protein 34)
- ZNF639 (zinc finger protein 639)
- ZNF671 (zinc finger protein 671)
- ZNF862 (zinc finger protein 862)
- ZW10 (zw10 kinetochore protein)
